Gene list: GPR115 knockdown 96h HA1E
Species: Homo sapiens
Database: Enrichr library L1000 Kinase and GPCR Perturbations
Set type: genes differentially expressed after knockdown, knockout, mutation or overexpression of the named gene
Resource: https://clue.io/

Up-regulated or higher (300):
CDC25C, CCNB1, EDA2R, CDC42EP2, LTC4S, ABAT, FAM120C, ZNF410, USP49, ADGRE3, CELF1, GLUL, RGS6, RELA, ACAN, MTERF4, PREX2, MKRN7P, MUM1, SLC6A2, CCDC121, TKFC, NPRL2, RPL23A, IGLV6-57,
WAS, NR0B2, CRACDL, HTR7P1, NFKBIE, ESRRA, PCOLCE2, OR10C1, CDH19, ZMIZ1, POLR1C, RASSF7, TRDN, CLCN4, ELP4, TNFRSF13B, CYB5B, NRF1, ANGEL1, HSPA1A, MVD, WDR91, ADARB2, VTN, CXCR2,
PLA2G15, LINC02249, PPIA, SOX3, S100A4, LOC100294145, BRF1, MRPS15, COX7A2L, NR3C1, RAI1, RFC3, AFG2B, RPLP0, SLC2A10, IFNA6, NPTXR, CYP2R1, CRYBA1, ABCC9, OSGEP, SPRYD7, FOXN1, COLEC11, REM1,
EMC9, RPS23, TLL2, RBP3, FOXP3, FHOD1, CCNB2, KIAA0087, FNTB, THOC5, INHA, C13ORF41, RHBDL1, SDF2, GART, FAM182B, CD180, CCDC40, ZNF614, CRYBB3, TBP, PVT1, NUDT6, CUL3, EXTL1,
SMUG1, ELAVL3, CBL, DBR1, BAIAP2, ZNF358, UBC, RPL23AP53, FIRRM, MSH3, CLDN11, ATP9A, RPS15, NR5A1, CTNNA1, SARDH, NIN, IL1RN, ZNF606, GLE1, UGT2A3, GRM8, SLC6A3, PECR, TF,
CDH15, RPS10, SCN2B, MRPL22, DDC, HCAR3, DNAAF8, KATNA1, BRINP1, SYNJ1, CDO1, KLKB1, FH, NOX5, CRYGC, LIMK2, TCTA, IRGC, HOOK1, NPHS1, STAM, RUVBL1, RBBP7, LOC646934, PPP2R5D,
ASIC2, IGHG1, AVP, MYOG, SMAD6, RPL13A, BRINP3, IGKV1-5, ZNF143, LOC100130331, ZNF343, DDX24, DTNA, MTMR12, SHANK1, RPS4X, LRAT, PHAF1, PARK7, CDK5R1, IKBKB, WWP2, INHBA, SAMD14, DIO3,
TPT1, PFN1, LOC730227, ART4, BRINP2, ITGA2B, DPF2, BEST1, RPS27, VEZF1, SYNE3, BZW2, MAPK8IP1, TPSG1, ZNF205-AS1, ACAP1, RPS18, NKAIN1, TRIM15, FANCC, WFDC8, KLHL4, NACA4P, MAPKBP1, WASF2,
FEZ2, WDR73, SURF1, NFKB2, SART1, GUCA2A, MGAT4A, LOC441204, LOC100130741, PSEN2, SEPTIN7, MIA3, INTS3, RPL41, PRMT7, RPLP1, TMEM238L, KCNA6, ALPI, YIPF4, HTR5A, SLC30A4, ESRRB, PEX16, RPL7,
ACAD10, AGAP2, TMEM160, DGCR5, PSD, SH2D1A, RPS24, AVPR2, SLC27A5, ICE1, SKA1, ANGPT4, APOBEC3G, NUDT7, RCHY1, LCN1, NUP85, WRNIP1, B3GALT1, NDUFS8, CYP4F8, FAP, NOVA2, RBPJL, LSR,
ENTPD5, NBR1, PTPRS, KCNJ5, ZNF334, RPL28, RPS19, PIK3R3, PGP, CLCN7, TRBC2, TBC1D8, PAOX, GAB2, DEFB126, SLC20A1, LDAH, CORO1B, BET1L, GDF2, CACNA1S, ORC4, C11orf71, MTERF1, PPP3CA,
SLC38A12, NEUROG3, TDP1, LANCL1, IQCC, DEAF1, AMBP, PRKAR1B, RPL7A, KANSL2, DNAH3, JADE2, SCLY, ZMYM1, MAPK13, TRIM17, PPP2R2B, MLLT10, SLCO1C1, FABP2, CASQ1, ZFP36L1, HIF3A, GDAP2, RAX

Down-regulated or lower (300):
MVB12B CEP41 KRT84 BRAF GNRH1 PHKA2 MACF1 LRRN2 SLC17A6 LENEP IL4 ZNF208 SLC19A1 NOS1 PRX PACC1 QARS CDC25A RNF122 KRT75 BEND5 PRKCH CALML4 KDM4B ERICH1
LDHB ZNF692 SENP7 LOC79999 FOXI1 WDR48 SLC25A30 CPLANE1 PLA2R1 NRG2 BBOF1 GPR65 RSRC2 ZDHHC8BP CALD1 RARS2 SSRP1 ADNP2 SPEF1 PPWD1 LRP12 EPB41L1 CASR PIK3CB MEAK7
CACNA1G RORC NPIPB3 ARHGAP6 RPS6 SLC2A11 PATJ ERP44 FAM13C PRDM1 PDE1C RIF1 ZNF419 CC2D1A BCOR RPGR GATAD1 SMC5 EPHB1 PIERCE1 PSG4 URB1 UBXN6 GNAS LARGE1
ST6GALNAC2 PRSS50 TMBIM4 SOX21 RXFP3 RBM26 EVC MUSK PILRA NPHP1 THSD7A PCDHB17P MYC KCTD9 HDHD3 ZNF202 AUTS2 NSD3 SMG6 LMTK2 PIM1 IL21 ISCA1 GPR135 RAPGEFL1
LRP2BP TNFRSF9 TUT4 PDGFB RPS2 FOXA2 TLR4 MAGEC2 USP53 KRTAP5-9 FOXG1 DST ZNF280D ECH1 CLEC1A MUC1 SLC5A2 NKG7 ZNF674 FGF9 BRD7P3 IRF1 ZBTB43 LAX1 LRP10
ATP13A1 NPVF PIGO KCNA3 SGCD ATP2C1 CST8 PAPPA2 SCN10A MCM3AP RUNX2 STX12 NLK HEPH KATNIP PLEKHG3 SOCS1 LOC100505650 CCSER2 MYOD1 BRWD1 ZDHHC7 AANAT LDLR FASTKD2
PARVA DOP1A ZNF492 ITGB1 COLEC10 SLC66A1 GNAT3 PPP1CB LILRB3 CUL9 OR10H2 SH3GLB1 PTGER2 SYNGR4 HPSE2 CUL5 IFNA7 STXBP6 RAB3IL1 KREMEN2 SLC5A5 KHDC1L ZNF14 FMO6P FN1
GABRA6 GSTCD KANK1 PLCB2 MRPS2 NOX3 INTS1 TSSK1B PDZD2 CHAF1B SCARA3 PDE6G MT4 TRIM45 CCNO RPL30 ZFP30 ACTN3 OR1D2 JPT2 ZBTB39 CHRNA3 ZWINT LLGL1 RABL6
ANKRD34C CWH43 TMEM8B TSPY1 PTGIS PGRMC1 PTPRJ OR2F1 ZRSR2 UMPS DSTYK UBE2M KCNJ13 SEPTIN2 RAD23B TSC22D2 MYOZ3 CAND2 DCTN6 SDHB IFNA1 CCNT2 ABL1 HRH3 SYK
GRB10 SLC14A2 KLF12 SLC8A1 RND2 CTNNA3 ZNF430 GRIK3 POLR1HASP BCL9 TNFSF18 TES CDKL2 GEM MAP6D1 EPOR SCAMP1 TBC1D10B PPP2R3B SLC23A2 MMP20 LCOR KCNK13 GCGR EDRF1
TRIM62 CFAP70 TOM1 HTR1F TEDAR FOXJ2 PCDHB8 JUN ORC3 C11orf21 ADAMTS6 CSNK1G1 TMEM212 PKD2 PPP4R2 RCOR3 UQCRC2 KRT8P12 KRT33B E2F1 TRAF3IP2 TRH CD38 GJA5 SLC20A2
TAS2R16 MPPED2 UGGT2 NEK1 MED13 ZNF778 ABI2 RHO PFKFB4 CRYBB2P1 KIAA1654 CBX8 WNK1 CLDN18 NR6A1 ADAM23 EEA1 TTC3 PEX1 AURKC ALPL AK1 ROS1 TSPAN32 CYP27A1
